# SLFN5

Organism: Homo sapiens
Source: CM4AI KOLF21J CRISPRi Gene Perturbation Atlas, Harmonizome

Up-regulated genes (269):
ABCG4, ABCG5, ABHD1, ABI3, ACBD4, ADCY4, ADGRD1, ADRB1, AGBL3, AJM1, ANXA13, AP5M1, AQP7, ART1, ATP11B, ATP13A5, AVPR1A, BGN, BHLHA15, BMP3, BMP5, BTNL8, C11orf42, C17orf114, C1orf167,
C2CD4D, C8orf34, CAMP, CCDC154, CCER2, CD200, CD28, CD34, CD86, CDC23, CDC45, CDK1, CELA2A, CELF3, CEP295NL, CHRNA1, CIMIP7, CLEC16A, CLEC18A, CLIC5, CMTM5, COL20A1, COL8A2, COLEC10, CPED1,
CPSF4L, CRYGB, CSRP3, CSTF3, CXCR4, DAND5, DAO, DHX15, DIMT1, DISP2, DNAH8, EIF2S3B, ELOVL7, EMILIN2, ENTPD3, ERAS, ERICH3, EXOC1L, FCER2, FER1L6, FETUB, FITM1, FOXI1, FOXN2, FSHR,
G6PD, GABARAP, GABRR3, GBA3, GCKR, GGACT, GGT5, GGTA1, GID8, GLUD2, GMNC, GNB2, GNMT, GPAT2, GPBP1, GPD1, GPHRA, GPR83, GRAPL, GUCY2D, GYS2, H2BK1, H4C14, HDAC9, HLA-DPA1,
HNF4A, HSD17B1, HYAL4, IDUA, IFT70A, IGF1, IMPG1, JAML, KDM6B, KLF2, KLHL6, KLK7, KRT15, KYNU, LASP1NB, LCNL1, LEP, LGALS2, LHFPL7, LIPC, LOC124902436, LRRC32, LRRC55, LRRC63, LTBP2,
LY6G6D, LY6H, LYL1, LYVE1, MAGEB1, MAPK15, MAPKAPK3, MARCOL, MDH1B, MGAT4D, MMP12, MOCS3, MS4A4A, MST1, MSX2, MUCL1, MUCL3, MUSK, NAT16, NDRG2, NEMP1, NFE2, NKAPL, NOP14, NOTCH2NLB,
NOX1, NPFFR1, NPPC, NRSN1, NWD1, OR51I2, OR52N4, OTP, P2RX2, P2RY2, PADI3, PARP10, PCDHGA5, PCDHGB1, PDLIM1, PEX3, PGLYRP2, PGM5, PIK3C2G, PIWIL3, PLA2G7, PLGLB1, PLP2, PLVAP, PNLDC1,
PNMA8B, PNPLA6, POTEJ, PPP1R14A, PPP1R14C, PRDM2, PRG4, PRRT1, PRSS21, PTGFR, PTPRB, R3HDML, RAB21, RAB40AL, RBM24, RBM46, RCC2, RDH16, RGS11, RGS8, RPA4, RPS4X, RS1, RUFY1, RUNX3,
S100G, SARDH, SARM1, SCGB3A1, SERPINB5, SH3TC2, SHANK3, SHOX2, SIGLEC15, SKOR1, SLA2, SLC16A8, SLC25A41, SLC39A12, SLC41A2, SLC4A1, SLC6A7, SLCO2B1, SMIM10L2A, SMIM33, SMTNL1, SPACA5, SPAG8, SPC25, SPCS1,
SPINK14, SPNS2, SRARP, SSR4, SSX3, STAB1, STK17B, SUN3, SVOP, SYNE3, TBPL2, TBX15, TEP1, TERF1, TGM2, TINCR, TLK2, TM4SF20, TMEM126A, TMEM235, TMPRSS6, TMPRSS7, TNK2, TOP6BL, TP53BP1,
TPPP, TRIM73, TSHZ1, TSPAN2, TTC24, TUBA3E, TUBGCP6, UCP3, UPP2, VCAM1, VPREB3, WDPCP, WDR88, XKR7, ZAR1L, ZBTB16, ZMYND15, ZNF99, ZNRF4
